Gene list: BRD-A81530502_8009-7630_A375_6.0_h_10.0_um
Species: Homo sapiens
Database: Harmonizome dataset LINCS L1000 CMAP Signatures of Differentially Expressed Genes for Small Molecules
Set type: small molecule perturbation
Association: gene-small molecule associations by differential expression of gene following small molecule perturbation
Measurement: gene expression by L1000 assay

Increased expression (74):
PFKP, HILPDA, CEBPB, TXNIP, KRT23, CHST2, PDGFA, KDM3A, S100A8, HS2ST1, DUSP6, INAVA, P4HA1, AKR1B10, DDIT4, GLRX, CD24, IER2, NPIPB3, TNIP1, CXCL8, ISG20, IGFBP3, TMEM45A, 1060P11.3,
BHLHE40, BNIP3, MT1HL1, DUSP1, IGFBP2, AK4, HOXB6, PGK1, PFKFB3, FAM162A, SDC4, MAFF, PROM1, SLC2A1, MYC, CHIC2, FEZ1, PTGS1, SINHCAF, SLC16A3, NDRG1, PRAME, LOC100505650, PHLDA2, ADM,
BNIP3L, MAGEA3, RGS2, EGR1, CCNG2, GDF15, FN1, HK2, CA2, ALDOC, MT1X, CDKN1A, EEF1A2, VEGFA, CP, COXFA4L2, JUP, KDM7A, MAGEA6, FCER1A, MT1F, SDC1, SCGB2A1, JUN

Decreased expression (24):
- COL3A1 (collagen type III alpha 1 chain)
- PTGES (prostaglandin E synthase)
- GLIPR1 (GLI pathogenesis related 1)
- PPARG (peroxisome proliferator activated receptor gamma)
- FUT8 (fucosyltransferase 8)
- CFB (complement factor B)
- CYP1B1 (cytochrome P450 family 1 subfamily B member 1)
- DNAJB1 (DnaJ heat shock protein family (Hsp40) member B1)
- CPVL (carboxypeptidase vitellogenic like)
- HSPB8 (heat shock protein family B (small) member 8)
- SERPINA3 (serpin family A member 3)
- MID1 (midline 1)
- ADIRF (adipogenesis regulatory factor)
- PCP4 (Purkinje cell protein 4)
- NAT1 (N-acetyltransferase 1)
- AURKA (aurora kinase A)
- CCNF (cyclin F)
- PBK (PDZ binding kinase)
- HSPA1A (heat shock protein family A (Hsp70) member 1A)
- TIPARP (TCDD inducible poly(ADP-ribose) polymerase)
- CHMP4A (charged multivesicular body protein 4A)
- PTGDS (prostaglandin D2 synthase)
- DACH1 (dachshund family transcription factor 1)
- CEMIP2 (cell migration inducing hyaluronidase 2)
